SU-6656
Homo sapiens, Harmonizome dataset LINCS L1000 CMAP Chemical Perturbation Consensus Signatures

Set type: small molecule perturbation
Association: gene-small molecule associations by differential expression of gene following small molecule perturbation
Measurement: gene expression by L1000 assay

Decreased expression (1):
- ATP6V1D (ATPase H+ transporting V1 subunit D)
